# ncoa 22072566 ly2 lof human gpl570 gds4095

Organism: Homo sapiens
Source: Enrichr library TF-LOF Expression from GEO
Set type: genes differentially expressed after knockdown, knockout, mutation or overexpression of the named gene
Resource: http://www.ncbi.nlm.nih.gov/geo/

Up-regulated or higher (992):
216565_X_AT 222288_AT 222299_X_AT 223641_AT 226624_AT 227225_AT 227432_S_AT 227907_AT 230346_X_AT 231311_AT 236187_S_AT 236411_AT 236413_AT 237398_AT 238836_AT 239735_AT 241873_AT 242742_AT 242896_AT 244022_AT 244031_AT 244047_AT 244241_X_AT 32540_AT AA218973
AA227879 AA524123 AA577114 AA669158 AA768884 AA806349 AA894564 ABCB1 ABCB4 ABCD1 ABHD12 ABTB3 ACADL ACADSB ACBD6 ACO1 ACOT8 ACSS1 ACVRL1 ACY3 ADA ADAM10 ADAM17 ADAMTS9 ADCY4
ADGRF3 ADPRM AF009266 AF052160 AF070579 AF075111 AF085944 AF086437 AF143875 AFF3 AGAP11 AGPAT1 AI018793 AI021939 AI064690 AI076185 AI076788 AI220427 AI344332 AI355441 AI360054 AI373258 AI559696 AI587332 AI732318
AI797043 AI806127 AI916284 AI917293 AI948581 AIDA AIF1L AK022308 AK024464 AK025218 AK027069 AK027107 AK027238 AK090970 AK091342 AK093205 AK096402 AK097571 AKAP10 AKIRIN1 AL038125 AL050032 AL050053 AL109698 AL137403
AL137475 AL833846 ALDOC AMIGO1 AMPH ANAPC5 ANKRD35 ANKRD36C ANKRD37 ANKS6 APCDD1 APIP APOL6 ARAP1 AREG ARHGEF26 ARHGEF6 ARL10 ARL5B ARL8A ARMCX4 ARRB1 ASF1A ATF3 ATG14
ATP23 ATP6V0E1 ATP6V0E2 ATP6V1C1 ATP9A ATPAF1 ATXN7 ATXN7L1 AU143881 AU147992 AU157716 AURKA AV650380 AV653269 AV702197 AW015140 AW073336 AW138815 AW139261 AW139582 AW139719 AW183655 AW291545 AW298171 AW338214
AW450402 AW504713 AW513672 AW572379 AW665984 AW770245 AW771563 AW771908 AW962413 AY208750 B3GNT2 B4GALT5 BACH2 BBX BC032032 BC035378 BC037893 BC041892 BC042378 BCL11B BE147896 BE326219 BE739287 BF038869 BF109773
BF217471 BF432946 BF435734 BF751607 BF854663 BF939996 BF970431 BF980322 BG111636 BG571614 BLCAP BMAL2 BPIFA4P BPTF BRCC3 BTN3A2 BZW2 C14orf132 C18590 C19orf47 C1GALT1 C1orf162 C1QTNF5 C1QTNF6 C21orf91
C3 C5 C6orf62 CA12 CA426301 CA5BP1 CACNG6 CACYBP CAMK2B CAP2 CAPN15 CARS1 CARS2 CASP1 CAV2 CBS CBX5 CBX6 CCDC18 CCDC71L CCK CCL15-CCL14 CCL22 CCL5 CCND2
CCSAP CD300A CD47 CD6 CD74 CD84 CDC42EP3 CDH1 CDH9 CDK20 CDSN CDV3 CEACAM1 CEBPA CELSR3 CENPU CEP112 CERK CFLAR CGNL1 CHCHD4 CHD3 CHDH CHIT1 CHMP4C
CHMP5 CHRM3 CLDN1 CLDN18 CLEC7A CLIC5 CLMN CLN5 CLTRN CMAHP CMIP CMTM3 CMTM4 CNIH4 CNTLN COL12A1 COL27A1 COL6A1 COLGALT1 COPA CORIN COX18 COX7B CPSF1 CREBRF
CRLS1 CROT CTBP1 CTIF CTNND2 CTSH CTSL CTSO CTTN CUL3 CXCL1 CXCL11 CXCL16 CXCL2 CYB5B CYC1 CYCS D25272 DAG1 DAPK1 DAPP1 DBN1 DBT DCAF16 DCAF5
DCAF6 DCHS1 DCP1B DDAH1 DDB1 DEGS2 DESI1 DFFB DHFR DHFR2 DHRS3 DHX29 DHX58 DIAPH3 DISP1 DKFZP586B0319 DLEU2 DNER DNMBP DPYSL4 DR1 DTD1 DTD2 DUSP22 DUSP9
DYNLT2B DYRK2 EAPP ECHDC2 EFCAB13 EGLN1 EHD2 EHD3 EHD4 EIF4E3 EIF4EBP2 EIF4ENIF1 EIF5A2 ELF1 ELF4 ELOVL7 ELP1 ELP2 EMP1 ENAH ENDOG ENTPD1 EPB41L4A-DT EPC1 EPN2
EPR1 ERAP1 ERLEC1 ESCO1 ESD ESYT1 ESYT2 ETS2 ETV4 EVL EVX1 EXOSC3 FAF1 FAM107B FAM171A1 FAM204A FAM228B FAM238B FAM50B FANCI FAR1 FARP1 FASN FBRSL1 FBXO11
FBXO33 FEM1B FGA FGFR1 FITM2 FLJ35024 FNBP1 FNDC1 FNDC3A FOSL2 FOXC1 FOXN3 FRMD3 FUT8-AS1 FXR1 FXR2 FZD2 GABARAPL1 GABRA1 GALNT1 GART GATA3-AS1 GATAD1 GBA1LP GCA
GCM1 GDE1 GLG1 GLO1 GLRX GLTP GNG13 GNS GOLGA2P5 GOSR2 GPM6A GPR155 GPR25 GPR3 GPSM2 GRAMD2B GRB10 GSPT1 GTF3A GUCY1A1 GUF1 GULP1 GXYLT2 H07112 H1-10
H23551 H2AZ2 H2BC10 H2BC12 H2BC4 H3C2 HBS1L HCP5 HDAC1 HDGF HDLBP HEATR9 HEBP2 HECTD1 HELLS HELQ HESX1 HGC6.3 HLA-B HLA-C HLA-DMB HLA-DPA1 HLA-DQA1 HLA-DQB1 HLA-F
HLA-G HLA-J HMGCS2 HNF4G HNMT HNRNPA0 HNRNPA3 HNRNPH2 HOMER3 HOXD10 HP1BP3 HPS1 HPS3 HRK HSD17B14 HSP90B1 HSPA13 HSPB9 HSPD1 HTR6 HTRA2 HYDIN IBSP ICAM1 IDI2
IFNA13 IFNA16 IFNA2 IFNA5 IFNA7 IFNLR1 IFNW1 IFT25 IGFBP5 IGHG1 IGIP IGL IL12RB1 IL2RA INSL3 INSR IPO5 ITGA2 ITPR3 IVD JAK2 JAZF1 JPH3 JPT2 JUN
JUP KAT6B KCMF1 KCNC2 KCND3 KCNE5 KCNG3 KCTD20 KDM5D KIAA1549 KIF1C KLHL9 LAGE3 LAMC2 LAMTOR3 LARP4 LARS1 LDLRAD4 LGALS3BP LGALS9 LGI2 LIG3 LILRA2 LINC00299 LINC00452
LINC00487 LINC00527 LINC00550 LINC00674 LINC00865 LINC00886 LINC00922 LINC00957 LINC01963 LINC02905 LMF1 LOC100093631 LOC100133583 LOC100287017 LOC100287249 LOC100287411 LOC100289019 LOC100290070 LOC100505600 LOC100505731 LOC100505989 LOC100506162 LOC100506730 LOC100506992 LOC100507307
LOC100507463 LOC145678 LOC145837 LOC153811 LOC221272 LOC283516 LOC286154 LOC286178 LOC374443 LOC401320 LOC727787 LPP LRATD1 LRPPRC LRRC43 LSM1 LY6E-DT LYST LZTS1 MAGEA5P MALAT1 MAP2 MAP3K14 MAPK8IP2 MAPKAP1
MARCHF2 MARCHF5 MARCHF6 MARCKS MBP MCL1 MCM6 MDGA1 MED14 MEF2C METTL14 METTL9 MEX3B MFF MGAT4A MGC20647 MGLL MIB1 MIEF1 MIER3 MIS18A MLLT3 MMAB MMGT1 MMP10
MMP26 MNS1 MRPL57 MRPS12 MSANTD3 MSL2 MSL3 MT1F MTA2 MTARC2 MTERF2 MTHFD1 MTMR9 MTX3 MUC1 MUCL1 MX1 MXD1 MYL2 MYLIP N4BP2L1 NAA25 NAAA NACC2 NAPB
NAPEPLD NAV3 NBPF1 NCOA1 NDUFB2 NEAT1 NEBL NECTIN4 NEDD1 NEFH NETO2 NEURL3 NFATC3 NFIA NFIB NHLRC2 NIM1K NIPAL3 NME4 NMNAT2 NMT2 NOL9 NOP14 NRBF2 NRP2
NTRK2 NUB1 NUDT16 NUP54 NXF2B ODAD2 ODF2L OFCC1 OGFOD2 OIP5-AS1 OLFM1 OPHN1 OR4D2 ORMDL1 OSTM1 OTUD1 OTUD5 OVCA2 PACS2 PAFAH1B1 PARP1 PARP16 PARP3 PATL1 PBX3
PCBD2 PCBP2 PCDHAC2 PCGF5 PDAP1 PDCD2L PDCD4 PDCD6 PDE7A PDK3 PDXP PEMT PFKM PGA4 PHKB PHYH PIGZ PIK3AP1 PIK3R1 PIP5K1B PKIB PLA1A PLAAT4 PLAUR PLCH1
PLEKHA7 PLEKHA8 PLIN5 PLPP5 PLXNA2 PLXNC1 PMF1 PMS2P1 PNMA8A POLE4 POLR2J4 POLR2L POMGNT1 POMZP3 PPFIBP1 PPIL6 PPIP5K2 PPM1F PPP1R3E PRAMEF12 PRELID2 PRELP PRICKLE1 PRKACA PRKCG
PRRG4 PRSS23 PSG7 PSMA3 PSMA4 PSMC3IP PSME2 PTBP3 PTGFRN PTGR1 PTPN13 PTPN14 PTPN18 PTPN4 PTPRF PTPRG PTPRN PTPRS PXK PXMP4 QKI QPCT R44930 R49295 R61533
RAB22A RAB27B RAB3B RAB3IP RAB40B RAD1 RALGAPA1 RAP1A RAP2B RAPGEF2 RARG RBBP6 RBIS RBM38 RBM7 RBPMS2 RCAN1 REEP6 REL REPS2 RERGL RFK RGS1 RHNO1 RHOBTB2
RHOQ RILPL1 RIPOR2 RITA1 RNASEH2B RNASEL RND1 RNF19A RNF207 RNF38 RPL22 RPS21 RPUSD3 RRAGC RRP1B RTF2 RTKN RTL6 RTN3 RUNDC3A RWDD4 RYBP SACK1A SAMD4A SANBR
SAR1A SAT1 SCML2 SCN3A SCPEP1 SDK2 SEC63 SELL SEMA4F SEPTIN7 SERGEF SERINC2 SERPINB8 SERTAD3 SETD6 SETD7 SETDB2 SF3B3 SIM1 SLC16A1 SLC16A2 SLC16A4 SLC25A11 SLC25A3 SLC25A36
SLC26A2 SLC27A2 SLC28A3 SLC34A1 SLC35F1 SLC39A10 SLC51A SLC66A3 SLC68A1 SLC71A1 SLF1 SMAD5 SMARCA4 SMARCA5 SMCR8 SMIM12 SMIM14 SMIM8 SMOC1 SMOC2 SMPD3 SMU1 SNCAIP SNHG28 SNORC
SNX33 SOCS1 SOX1 SP6 SPATA2 SPATA33 SPG11 SPINK1 SPTBN2 SRD5A1 SRPK2 SS18L2 SSC5D SSR1 SSU72 SSX2IP ST18 ST8SIA4 STIM1 STIM2 STK11 STK31 STS STT3B STX12
SULT2B1 SUSD2 SVOPL SYNCRIP SYNE2 SYNJ2 SYNM SYT1 T71642 TAB3 TAF6L TAF8 TARS3 TBC1D5 TBX5 TCEANC TCL6 TCP11L2 TESK2 TESMIN TFE3 TFEC TGFA TGIF1 THBS2
THOC7 THSD4 TIGD4 TIGD7 TIMP3 TINF2 TIPRL TLE1 TMCC1 TMED7-TICAM2 TMEM106C TMEM127 TMEM135 TMEM164 TMEM181 TMEM223 TMEM268 TMEM270 TMEM44 TMEM47 TMEM63B TMEM97 TMOD2 TMPO TMT1A
TMX1 TNF TNFAIP3 TNFAIP8 TNFRSF11A TNPO1 TP53I13 TPGS2 TPM1 TPPP TPTE2P6 TRAC TRAK2 TRIM23 TRIM24 TRIM7 TROAP TSPAN3 TTC3 TTC39A TTC39B TTC9B TXNIP UBA5 UBD
UBE2G2 UBE4B UBN2 UGGT1 ULK2 UMODL1 UNK USP48 USP7 UTP11 VANGL2 VAT1 VCPIP1 VEZF1 VRK3 W60691 W68845 WARS1 WIPI2 WLS WNT5A XPNPEP1 XPO4 YBX2 ZBTB33
ZC3H7B ZC3HAV1 ZCCHC24 ZEB1 ZNF12 ZNF185 ZNF24 ZNF267 ZNF30 ZNF350 ZNF460 ZNF517 ZNF532 ZNF585A ZNF814 ZSCAN25 ZYG11A

Study: GDS4095
